BB-11-JI42_1uM
Homo sapiens, Harmonizome dataset NIBR DRUG-seq U2OS MoA Box Gene Expression Profiles

Dose=1uM, 8-(1H-indol-4-yl)-6-[(3R)-3-methylmorpholin-4-yl]-2-[(3S)-3-methylmorpholin-4-yl]-9H-purine, FRAP1) Inhibitors;Mammalian Target of Rapamycin (mTOR targeting MTOR (Novartis, 60148924)

Link: https://pubchem.ncbi.nlm.nih.gov/compound/60148924
Set type: drug perturbation
Association: gene-drug perturbation associations by differential expression of gene following drug perturbation
Measurement: gene expression by RNA-seq

Increased expression (364):
MT2A, VIM, RPL19, ITM2C, TIMP1, RPL13A, RPL37, MT1E, RPL28, RPS9, RPL3, RPL7A, RACK1, NPC2, IL18, EEF1D, MRPL13, IMPDH2, C19orf33, RPL12, SERF2, RPS11, RPL18, CTSB, RPL10A,
GRN, RPL15, RPS18, CCN2, TAGLN, SQSTM1, ZNF581, NOP53, NNMT, GABARAP, UBA52, RPL38, RPS2, MDK, SERPINE1, GPX4, PFDN5, RPL4, RSL24D1, RPL18A, SELENOM, GRINA, VGF, RPS8, RPS15,
RPL36, RPS13, UBALD2, ETV4, RPL8, UBXN1, RPL26, KRT17, FTL, SELENOH, RPLP2, RPL23, EIF3L, ATP5MC2, EIF1, CD63, ACTG1, APEX1, TMEM256, TMSB10, GLRX, RPL9, RPS16, EEF1A1, RPS10,
HDAC5, RPL31, NBEAL1, CATSPER1, SMIM29, RPL5, ATRAID, C12orf57, HCFC1R1, EIF3K, FAU, DMKN, RPL41, RPLP1, TPT1, VAT1, RPS4X, HRNR, BLOC1S1, PHC2, RNASEH2A, HEXA, RPSA, RPS5, ITGB5,
CTSD, CST3, RPL29, PMEPA1, GSTO1, ABHD14A-ACY1, RBMS2, TP53I3, SFTPA2, TXNRD2, RPL27A, MZT2A, RPL27, OPTN, CSTB, CCL3, IGFBP7, SLC25A6, RPS27, UXT, FTH1, DPP7, RPL30, HLA-E, RNASEK,
GAS6, RPS7, TMEM258, SLC25A5, MAGED2, ZNF90, CAV1, BEX2, RPL34, POLR1D, PGLS, ABTB1, MAFK, RPL6, UBXN6, MYL12A, ALKBH7, CD44, RPS3A, RPS6, S100A6, WDR45, RPS25, TOM1, MZT2B,
LRRC75A, DCDC2C, MXD4, SPNS1, SLC25A3, CCL4L2, RPS27A, ETHE1, VPS28, C11orf68, RPS3, RPL22, DLGAP4, RPL35A, C5orf46, NOP10, EIF3D, CLTA, VSTM1, NSMCE1, MPST, CCL4, TXNIP, MFGE8, BOK,
TRAPPC6A, RFTN1, EEF1B2, ITGA3, MAFF, IL32, SPSB3, NAT9, MYL12B, TGFB1I1, COMTD1, CSNK2B, IFI27L2, GPAA1, FUOM, WBP2, RPP25L, ORAI3, FBXO32, TNFRSF12A, MCRIP1, ERGIC3, RPS24, KRT18, RRAS,
WIPI2, IFITM3, POLD4, MUC5AC, INSL4, GDF15, PABPC1, SLC39A13, CTDSP1, PPIB, RPS20, RPS23, IFNGR2, RPL7, RPL35, MIMS2, CRTAP, PCED1A, MGST3, PXDN, IFITM2, OST4, GPNMB, RPS21, CHLSN,
NPDC1, MTMR14, SMDT1, TRPT1, TPST1, SAT2, EIF3F, PLCD3, TMEM219, VEGFB, DNPH1, YPEL1, EXOSC5, TAX1BP3, DUSP12, SLC41A3, SP140, GALE, BCL2L1, MPG, SH2D5, TOMM7, PPP1R18, CHCHD5, KIFC3,
HS1BP3, KISS1, BBC3, GNPDA1, CFAP69, TMEM134, TGM2, COX7A2L, MFSD2B, LGALS1, SLC2A3, FLNA, PPP1R13L, DDOST, EMP1, DRC4, ZFP36L1, GNPTG, LRP10, NATD1, RPL14, COL28A1, CTSA, TGIF1, YPEL3,
SSR4, TNFAIP1, MAF1, PCSK1N, EVA1A, CASP4, MOSPD3, SLC12A5, ATP6V1F, EGFL7, WDR13, BLVRB, NEDD4L, ANTXR1, IFI30, RXRB, COL6A2, COX5B, RPS28, COMT, AVPI1, FRMD6, LRRC41, PPP3CA, CLCN7,
YIPF3, TRIML2, PPP1R15A, FAM151B, RELB, FAM177A1, CLPTM1L, NME1-NME2, SELENOW, RPS15A, ERP29, EEF1AKMT4, INHBA, MRPS21, CSRP1, HDDC3, C6orf15, NDRG1, AMIGO2, PCBP2, TSG101, YBX3, PDZK1IP1, CCDC85B, DPH5,
SCG5, SLC75A1, EDN1, OCIAD2, NME3, CACNA2D4, PIK3IP1, COMMD6, MT1H, VMP1, BCKDHA, COL4A2, IL2RB, C8orf82, ACTR1B, CCS, COX6B1, BTN3A3, TINAGL1, SLC6A8, RPL32, ARHGEF1, COQ8A, DNAL4, BIRC7,
RPL37A, EFEMP2, TOMM20, NOB1, RPS19, MRC2, SPHK1, COX4I1, LY6E, MMP9, EIF3H, SLC25A37, LYPLA2, C19orf81

Decreased expression (471):
BIRC5, TFDP1, CENPM, TPI1, EDN2, JPT1, PDLIM1, TK1, RRM2, TUBB4B, PHGDH, MKI67, XRCC6, DDIT4, PSMD8, MELK, CRABP2, GLS2, PDZD2, TFRC, CCNE1, MTCH1, DTYMK, MYBL2, PRDX1,
COTL1, MCM3, DNMT1, ENO1, UBE2C, HAUS8, POP7, CCND3, POLR3K, TMSB4X, DNAJA1, POLR2E, CHAC1, NOP56, BCAT1, TACC3, TUBG1, HNRNPAB, TEDC2, SUMO2, HNRNPA2B1, SIVA1, E2F1, DEF8, SKA1,
NES, ADRM1, ATOX1, KRT75, PFDN1, RBM14-RBM4, DNAJC9, ZWINT, PGK1, NUDC, VPS72, DENR, TRIM16, AURKA, CENPX, HNRNPD, SRSF2, AP1M2, CSE1L, SCD, PARP2, CDC6, CDCA5, TUBA3C, SMARCB1,
MRPS7, THY1, PRPF19, NDUFAF8, RFC2, MTHFD2, ACOT7, OAZ1, KRT10, MAGED1, PSMC3, MAB21L4, CCT7, SNRPB, POLR2J, TOMM5, TRMU, ATP5MC1, DCXR, SNRPG, MAP7D1, PSMD2, EIF3B, LMNB2, COX8A,
NCAPH2, UQCR10, PLCXD1, TUBA1B, ASF1B, ITGAE, HRCT1, GINS4, CALB2, SUV39H1, SDF2L1, ANAPC5, INPP5J, GINS2, FEN1, FADS2, LSM7, XPO1, CYB5B, LDHA, SNRPC, HES6, LRR1, CYCS, VCP,
TMEM37, RRP36, BMS1, TSEN15, ORC6, MAGEA3, CDCA3, TBCD, RARRES2, FANCA, SLC25A10, CDCA2, LOC112694756, PSMD1, SPC24, RNF187, RBM10, SNRNP25, ATAD2, KPNB1, DNAJC5, CDC45, SRSF7, CCDC167, PSMD3,
FASN, GSTM4, ESCO2, THOP1, EDARADD, SAFB, TIMP3, CMSS1, TOMM40, MYL6, LRRC59, RBM8A, KRT14, PSMG3, MGME1, HDGF, NDUFS6, GTF3C5, NCBP1, HSPB1, PKM, NTMT1, LMNA, ELAC2, GPT2,
RAP2B, RANBP1, AP2S1, EHD4, MRPS34, IER3IP1, PKMYT1, SRSF9, TXNL4A, ARG2, NUDT15, PSPH, SEPHS1, SRSF3, PIGW, PSRC1, NUDT1, TIMCC, FOXM1, PGP, POLR2L, CDCA8, MRPL30, CDKN3, DNAJB1,
MTHFD1, PHF19, GPC1, KTN1, ECHS1, ANAPC7, USP5, TRIP13, AP2M1, MCM7, DEGS1, POLR2F, MCM4, CEBPG, POLA2, APLP1, DTL, RPN1, FHOD1, STMN1, GGA2, FKBP4, CXCL14, FANCD2, YWHAQ,
TOP2A, NME1, PIMREG, PFN2, YKT6, TMEM106C, TLK2, UQCC2, DLGAP5, GPATCH4, SHCBP1, EIF5AL1, CBX1, CHAF1A, CDK5RAP1, CDC123, NAP1L4, S100A4, HSD17B10, SEC13, NOL12, SHMT2, ATAD3B, FGF21, PGAM5,
RAB7B, ATP5MF, NDUFA9, OTULIN, RBM3, MRPL20, CAPZA1, OGDH, ANAPC15, EIF4E2, KIF23, SH3D19, HIRIP3, MICALL1, RIPK2, AP1M1, CNOT9, SPATA33, ARL3, CCBE1, ATAD3A, PPP2R5E, SAR1A, FSCN1, UBAP2,
PSMB6, C12orf75, MED10, EME1, TUBA4A, CNOT1, TRAIP, MICOS10, SPAG5, POLD1, PPIL1, FOXO6, TMED9, TIMM13, CALR, C11orf24, BUD31, EXTL3, TIMM8B, KNSTRN, FUS, ANP32A, ERAL1, EIF3I, LUC7L,
FAM168B, SAC3D1, SKA2, ERG28, AK1, KCNJ3, TROAP, LRIG1, DEPDC1, CS, NCAM1, DCTPP1, PGAM4, PAF1, NCAPD3, EBNA1BP2, LIN28A, SNRNP70, MCM5, TACO1, ZNF511, MPZL1, UBL4A, SERPINH1, FDFT1,
MRFAP1, NUP62, MAPK14, NAA38, MRPL41, INTS7, TAF6, MROH6, MRPL14, STIP1, CCM2, TTC1, TCF19, ROGDI, RTN3, YWHAH, FSTL1, HMBS, HACD3, C1QTNF2, NOLC1, CNN1, PDLIM3, SLC1A4, TYMS,
MRPS11, XRCC3, PMF1-BGLAP, GNA11, EIF5, UQCRQ, BUB1B, RAN, PSMC3IP, RRP7A, EIF3J, SLC26A6, EXOSC2, TUBB2A, CKS1B, STON1, ANP32E, RAD9A, SMARCA4, UPP1, MAPRE1, FADD, EFTUD2, CLU, PPID,
CRELD2, WDR77, NDUFB10, ATP5PF, PCMT1, CDC27, ELAVL1, LAMA5, RTF2, CCNB1, TIMM44, ILF2, COMMD4, SDC1, ZNF749, REXO2, CENPW, RFC4, CLDN4, IPO5, USB1, SPPL2A, MTMR2, PHTF1, SLC6A9,
DBI, SRFBP1, NDUFS5, MEA1, ESPL1, NUBP2, IMPDH1, RELT, MRPL57, FBXO2, LIN7C, LSM4, FANCI, KCNH2, DAXX, MID1IP1, MED16, RACGAP1, AIFM1, RNASE3, HAPLN1, CKB, ZXDB, FUT1, NSD2,
PPIF, SAE1, ARF3, CD320, SSRP1, MAP1B, RAB8B, ZNF544, PPM1G, EIF4EBP1, EIF2S1, KCTD9, PPP2R2A, AKR1B1, PSME3, RNF4, RMDN3, HMGCS1, POC1A, VDAC3, TPX2, RABL3, NFATC3, CENPL, GNB1,
FTSJ3, TIMELESS, ICMT, NFIB, PGM1, PAXX, KPNA2, RAB8A, TCOF1, PACSIN3, GINS1, SLC1A5, CHCHD6, USP39, CLSPN, CBX4, KANK2, UBE2D2, STRA6, LSM14B, CHURC1-FNTB
